Gene list: Maenli Engrailed-1 Congenital Malformations GSE137329 1
Species: Mus musculus
Database: Enrichr library RNAseq Automatic GEO Signatures Mouse
Study: GSE137329
Set type: genes differentially expressed between conditions of a GEO RNA-seq study

Up-regulated or higher (250):
Ano4, Apoa2, Apoe, Arf5, Atp5f1d, Atp5mc1, Atp5me, Atp5pf, Atp5po, Aurkaip1, Banf1, Bax, Bcap31, Bex4, Bola1, Bud31, C1qbp, Ccdc12, Cdc34, Cdk2ap2, Cfap298, Cisd3, Cited4, Cks2, Clic1,
Clpp, Cnpy2, Coa3, Cox4i1, Cox6a1, Cox7a2, Cox7b, Cox7c, Cox8a, Coxfa4, Cst3, Cuta, Cyba, D8Ertd738e, Dctpp1, Dpm2, Eef1b2, Eef1d, Eif3g, Eif3k, Eif5a, Elob, Emc6, En1, Erp29,
Eva1b, Fabp5, Fbl, Fdps, Fdx2, Fgg, Fibp, Foxg1, Gart, Gm10175, Gm10275, Gm6158, Gm7536, Gm9843, Gpx1, Gpx4, Gstp1, H2-T7, Hba-a2, Higd2a, Hint1, Hnf4a, Hoxb8, Hras, Id1,
Ift20, Inafm1, Isyna1, Klk1b22, Krtcap2, Lage3, Lamtor1, Lsm5, Malsu1, Mcrip1, Mettl1, Mgst3, Mif, Mis18a, Mpdu1, Mrpl12, Mrpl15, Mrpl17, Mrpl2, Mrpl20, Mrpl4, Mrpl52, Mrpl54, Mrpl57, Mrps12,
Mrps18a, Mrps18c, Mrps26, Mrps34, Mrps6, Mvd, Ndufa11, Ndufa7, Ndufaf8, Ndufb7, Ndufb8, Nedd8, Nhp2, Nme1, Nol12, Nop10, Park7, Pcdhga8, Pdgfa, Pfdn6, Pgls, Phb1, Phb2, Phlda2, Phpt1,
Pin1, Pla2g12b, Polr1d, Polr1g, Polr2c, Rbp4, Polr2e, Polr2f, Polr2l, Pomp, Pop5, Pop7, Ppia, Ppib, Ppp1r14b, Prkn, Prrx2, Psma2, Psma7, Psmb1, Qtrt1, Rab5if, Rcan1, Rex1bd, Rnaseh2c,
Romo1, Rpl10a-ps1, Rpl11, Rpl13a, Rpl15, Rpl18, Rpl24, Rpl27, Rpl27-ps3, Rpl28-ps1, Rpl31, Rpl34, Rpl34-ps1, Rpl35a, Rpl36, Rpl36a, Rpl37, Rpl37a, Rpl38, Rpl39, Rpl41, Rplp1, Rps10, Rps11, Rps12-ps3,
Rps13, Rps13-ps1, Rps15, Rps15a, Rps16, Rps16-ps2, Rps17, Rps18, Rps19, Rps19bp1, Rps2-ps10, Rps21, Rps23, Rps23-ps1, Rps25, Rps27l, Rps3, Rps3a3, Rps4l, Rps7-ps3, Rrp9, Rtl8a, S100a6, Sac3d1, Sap18b,
Scamp4, Scand1, Sf3b5, Siva1, Slc25a1, Slc25a4, Slirp, Smdt1, Smim12, Snai1, Snrpd2, Snrpe, Sod1, Srm, Ssr2, Stoml2, Stub1, Supt4a, Svbp, Taf10, Tbca, Tbcb, Timm23, Tm7sf2, Tma7,
Tmem160, Tmem234, Tmem258, Tmem97, Tmprss2, Tomm5, Tpt1, Trex1, Trf, Trmt112, Ttr, Uba52rt, Ube2s, Uba52, Ufc1, Uqcc2, Uqcr10, Uqcr11, Uqcrq, Use1, Usp50, Wdr74, Yif1b, Zfp428, Zfp969

Down-regulated or lower (250):
Camsap2 Pdgfra Gm28036 Col11a1 Usp9x Slit3 Fam13b Erbin Rev3l Ctdspl2 Svil Lmbrd2 Ptch1 Fnbp1l Fat1 Vash1 Foxn3 Dicer1 Xpr1 Gm13835 Nin Rbm33 Gm42785 Med13 Zfp292
Phc3 Aff2 Adamts6 Srrm2 Skil Ago3 Ogt Macf1 Sacs Birc6 Hmcn1 Gse1 Zfp966 Lrp6 Asxl2 Mbnl3 Gm6206 Med13l C2cd3 Zfp445 Lyst Nfat5 Ep300 Kmt2d Mpdz
Nrip1 Nav3 Nsd1 Pik3c2a Faxc Rad18 Pdp2 Brca2 Mbd4 Trio Huwe1 Adamts3 Slc8a1 Herc2 Tdg-ps2 Mbd5 Cep170 Gm7340 Rif1 Polq Gas2l3 Kdm3b Senp5 Gm10557 Dock1
Cep350 Aff4 Robo1 Fryl Wdfy3 Bltp1 Tet3 Qser1 Zkscan8 Ric1 Zfp462 Lcor Herc1 Nr2c2 Kif26b Pcdhgc3 Scai Zmym4 Trpm7 Cramp1 Arl5b 2610005L07Rik Atad5 Aak1 Mrip-ps
Tet2 Gucy1a2 Dmxl1 Brwd3 Cacna1c Irs1 Sorl1 Atm Arhgap21 Ston2 Gpc6 Tenm3 Braf Nup58 Knl1 Fndc3a Setd2 Shroom4 Ranbp2 N4bp2 Prex2 Utrn Ndst1 Akap13 Arhgap32
Chd6 Kmt2a Spag9 Asxl3 Bcor Bmpr2 Nrp2 Tasor2 Kif21b Pank3 Marf1 Ttbk2 Fat4 Edem3 Dlg5 Vps13b Fat3 Lysmd3 Vps13a Kif13b Ston1 Med1 Secisbp2l Tmem72 Hipk2
Gm43540 Ep400 Cplane1 Tmtc3 Rbpj-ps3 Bltp3b Setd5 Atad2b Apc Tcf20 Wnk1 Sbf2 Akap11 Brpf1 Hoxa6 Btbd7 Alms1 Uty Dync1h1 Ankrd52 Hectd4 Washc2 Stard9 Smg1 Eya4
Alg10 Akt3 Prdm10 Ncoa2 Garem1 Mast4 Atp7a Dynlt1-ps1 Smc5 Tns3 Frem1 Ash1l Ccp110 Psd3 Plag1 Zfp871 Gm14391 Arhgap5 Zfp945 Pdpr Sik2 Syne2 Ulk2 Hipk1 Sorbs1
Zbtb37 Plxnd1 Nhsl1 Eif2s3y Hivep1 Tulp4 Adnp Atp11c Srcap Sesn3 Notch2 Cand2 Jarid2 Ptprg Myo9a Mmp16 Tmem245 Trip12 Nf1 Dst Lpp Mga Rictor Gm9938 Nktr
Dido1 Jmjd1c Arid5b Zfp236 Rfx7 5830417I10Rik Lnpep Myo5a Ubr3 Igsf3 Peak1 Ddx3y Pogk Usf3 Zbed6 Sema5a Gm38393 Vcan Usp34 Kat6a Ebf2 Fras1 Ptbp3 Tet1 Ubr5
